Silenced gene: ZNF500
Species: Homo sapiens
Database: CM4AI KOLF21J CRISPRi Gene Perturbation Atlas, Harmonizome

Up-regulated genes (247):
CDH22, USF3, CARD18, ZNF556, TMEM236, C8orf90, CNTFR, GMNC, PRCD, SBSN, LIX1, PCDHA2, GJA5, H2AP, ZMYND15, FBXO47, FAM161B, POSTN, TRIM3, CREBRF, SHE, PLEKHD1, PCYT1A, SPINK1, BAHCC1,
CNGA4, WDR87, SPMIP1, CDKN2B, NRSN1, ACBD6, OR10AG1, ABLIM3, MEIOSIN, ZNF284, CRYZL1, SRMS, SCUBE2, LMNTD2, PIK3C2G, ZC3H10, CA1, GSTT2, TEKT5, SNTG1, PDE6A, MAPK11, ARCN1, P2RX3, AK5,
TAS1R3, IGSF23, SLC25A31, HCRTR2, MROH2B, CD80, C15orf40, TMEM270, SLC6A13, ADAMTS18, GSC, PRSS57, CCDC17, GPR78, CHRM1, DEFB134, SLC45A2, CHRDL2, CYP2A6, CPB2, MMP13, RAB8A, YPEL4, MC5R, LCN9,
SETD1B, PRSS51, EDDM3A, SMCO3, PRND, STX11, KRT24, KLHL42, SNX21, IHH, KLHL34, LGI1, CLCF1, CYP1B1, ITGB2, SKOR2, GJB3, ADAMTS13, XCR1, KLHL12, WDFY4, DYNAP, CAPNS2, GREP1, EPCIP,
CFI, AGXT2, TPM4, MS4A13, TPTE2, STARD3, PLEKHG4, PROSER3, CDK5RAP2, ASB15, ZNF503, TMEM150B, FAM163A, RAET1G, YRDC, CASP6, TRIM31, LRRC24, UCN, HIF1A, COL9A2, VPS37D, IGFL3, GNG13, SLC7A10,
ACP4, IFNE, TSPAN1, ATXN7, HELQ, CD52, NIPA2, SIGLEC11, VSIG10L2, GPER1, FOLR2, SPDEF, TEX48, XPO6, H2AC21, NKAPL, CD33, C6orf15, A3GALT2, ODAD4, TUBB8, OR10A6, NLRP12, ARHGEF5, RNF39,
DNAI7, TWIST1, TMEM131, PGR, HLF, RALGPS2, PTPRB, GAGE10, PLGLB1, SUSD2, NXPE1, PCDHB7, PCDHGA3, CCN3, OR6A2, DKK2, MYLK2, CD48, NPAS4, TRMT61B, FILIP1L, MUSK, LRRC73, IDO2, TMEM271,
DSP, GOLGA8A, KCNIP4, GBP5, HTR3C, DSG3, CFAP206, OASL, PCDHA8, DACT1, SLITRK3, APOL6, NTSR2, ASB11, OR6C4, LORICRIN, TMCC1, FAM120B, CAMK2B, GALNS, STAB1, GATA6, MIER2, POTEI, GPR132,
LAMP5, SLC6A18, SRGN, MUCL3, PNMA5, FABP1, MVB12A, ANKRD55, QNG1, MMP12, LST1, HLA-DOB, PDK1, PTPN20, PCDHA3, RHEX, HLA-DPA1, ABCG5, PNLIPRP2, LRRC56, H3-4, AJM1, TET2, CPA5, CD19,
RBM48, CPLANE2, SFTA2, FXYD3, GLIPR1L2, NLRP3, TMPRSS13, CST4, SYCP2, SLC39A4, DSPP, LIPK, WFDC8, CTXND1, CTSF, GLYATL1B, KIFAP3, NIM1K, AWAT2, DDC, SAA1, NR4A3
